CI-976
Homo sapiens, Enrichr library LINCS L1000 Chem Pert Consensus Sigs

Set type: genes differentially expressed after treatment with a drug or compound
Resource: https://maayanlab.cloud/sigcom-lincs/#/Download

Up-regulated or higher (245):
AMDHD2, MCM6, DEFB1, DDX39A, POLD2, UAP1, LAPTM4B, ADD3, PDLIM2, SNAI2, FGB, HSP90AA1, ANPEP, ANXA1, FCGBP, GPI, MCM7, CCND1, TM4SF1, LIF, GLS, CHD1L, ITGB4, NEDD4, MLH1,
PHOX2B, RRM2, CSE1L, RFC4, TFPI2, MICAL2, ELANE, UGT2B28, TFRC, SLC1A4, SERPINE1, FAM216A, CSTA, GRWD1, RNASEH2A, FSCN1, GCA, CORO1A, MCM4, FXYD5, WASHC4, CAD, FEZ2, CKS1B, GATM,
IGLL1, CHGB, DOK5, ZWINT, MCOLN1, SRM, MRPL12, RRAGD, BRCA1, FNDC3B, PRKCA, PBK, CDC20, PRTN3, TEX30, DUSP3, PPIF, RCAN1, MIS18A, MSLN, RGS4, CST7, CAMP, MCM5, MCM2,
CBFB, NT5E, GOT1, KLF6, PI3, TIMM9, DDIT4, AURKB, THBS1, PRIM1, PPP1R14B, DCK, TUBG1, ZWILCH, CYCS, MAD2L1, UCK2, PARP2, LPAR1, HMGA1, NME1, CCNA2, KRT81, NPM3, SNAP25,
ABCE1, POLG2, MYBL2, ACTN4, S100A9, ADGRG6, DNMT1, GRB7, GNAS, GEMIN6, PPIP5K2, RRP7A, POLA2, SORL1, POU2AF1, S100A7, EIF4EBP1, SPDL1, TARP, TRIP13, ATF3, RHOB, IFRD2, MMP9, SLC2A5,
SLC7A1, GTF2H4, STMN2, ASPH, VRK1, BGN, BIK, METTL17, BOP1, HMBS, MPC2, YIF1A, INHBA, DNAJC12, GALNT1, PLAUR, MRPS16, MUC16, JUN, SFN, S100A8, VEGFA, MELK, SERPINI1, KRT5,
PCDH9, RPIA, ENPP1, EREG, OSGEP, CXCL1, FTSJ1, S100P, MUC5AC, PLAU, BIRC5, COQ8A, PYCR1, HDAC9, DKK1, CDK1, UQCRC1, BHLHE41, RANBP1, MFAP5, LTF, SLC39A8, PKM, NELFE, ARHGDIA,
S100A2, TRH, YWHAH, VCP, TCL1A, ACTN1, NCAPH, GLIPR1, KRT14, EFHD1, UBE2C, CXCL8, MBOAT2, CDC45, RARRES1, DNAJC9, TOMM34, RHOBTB1, PHGDH, HSPA2, DTL, AZU1, SIGMAR1, CLEC11A, BPI,
CDC42EP1, POLE2, SDC1, NDRG2, APOBEC3B, POLR2I, ACOT9, LY75, GPR171, IGFBP4, PTGS2, SPATS2L, DLK1, CP, AOC1, ACTR1B, HOXB2, CXCL12, WT1, MRPL15, ANK3, CENPU, SERPINB2, PRSS3, LCN2,
TTC27, CDCP1, DUSP2, LIMA1, HBB, CRISP3, GINS1, COMP, MAP7, ZNF395, SUPT16H, TYMS, OAT, ALCAM, KRT7, PRKACB, RAB31, GALNT14, SLPI, TSPO

Down-regulated or lower (244):
ABHD17B, ABHD4, ACAA1, ACKR3, ACSL3, ACTG2, ADCY9, ADH1B, AKAP8, AKAP8L, AKR1C1, AKR1C2, ALDH3A2, AMPH, ANGPTL2, ANKRD10, ANOS1, AOC3, APOD, APPBP2, ARHGAP6, ARHGEF3, ARHGEF7, ASAH1, ASCL1,
ASPN, ATP1A2, BCAP31, C1R, C1S, CADM1, CALCA, CAV1, CCDC69, CD52, CD99, CDH1, CES1, CGA, CHIC2, CHP1, CHRDL1, CITED1, COL5A2, CREBBP, CREG1, CRYBG1, CTSH, CYP26A1, CYP4B1,
DBI, DCLK1, DCN, DDX3Y, DLX2, DNAJB1, DNAJB6, DNM1L, DPP4, DPT, DPYSL3, DRAM1, E2F2, EDNRB, EFEMP1, EIF1AY, ELOB, EMP2, ENC1, EPHX1, EPPK1, FABP4, FASTKD5, FBLN1, FBXL14,
FBXO21, FBXO28, FHL1, FILIP1L, FLRT3, FOXF1, FXYD6, FZD5, GAD1, GAS1, GDE1, GJA1, GM2A, GMFG, GNPTAB, GPC4, GPNMB, GPRC5B, GPX3, GTF3C1, HBP1, HEY1, HLA-F, HMOX1, HPGD,
HSD17B6, HSDL2, HSPA1A, HSPA6, HSPB8, IDH1, IDS, IER5, IFITM1, IGBP1, IGFBP5, IL6ST, ISCU, ITIH5, ITM2A, KDM5D, KLK11, LAMA4, LEPR, LMO3, LPCAT1, LTA4H, MAFB, MAOA, MARCO,
MATN2, MDFIC, ME1, MEIS2, MID1, MKNK2, MKRN1, MMP2, MOB4, MPPED2, MRPS30, NACC2, NAT1, NEDD9, NKX3-1, NOTCH1, NOTCH2NLA, NPR3, NTS, NXN, OGA, OLFM1, OPHN1, OSR2, P3H2,
PBX3, PCSK5, PCYOX1, PGC, PHC1, PIR, PKIG, PLA1A, PLA2G2A, PLAAT3, PLCB1, PLEKHA5, PLEKHM1, PLEKHO2, PPARG, PPL, PPM1D, PSAP, PTCH1, PTGIS, PTPRE, PTPRN2, PYCARD, RAB11FIP1, RAB9A,
RBM34, RESF1, RPS25, RPS27L, RREB1, SAP18, SCD, SCD5, SCGB1A1, SCPEP1, SEMA3G, SERINC5, SERPINA3, SERPINB1, SERPINB9, SERPINF1, SESN1, SFRP4, SFTPA2, SFTPB, SFTPC, SFTPD, SH3BGRL, SH3BP5, SHROOM2,
SIDT2, SIRT1, SLC30A1, SLC39A6, SLC6A14, SLC7A11, SPON2, SRPX, STK10, STOM, SULT1A1, SYF2, SYNM, TAOK3, TCIM, TFF1, TFF3, TFPI, TGFBR3, THBD, TIGAR, TM9SF3, TMSB15A, TMT1A, TPST2,
TRIM22, TRIM8, TSPAN7, TUBB6, TUFT1, TXNIP, UBE3B, UQCR11, USP6NL, WDR26, WLS, YME1L1, YTHDF2, ZC3H4, ZC3HAV1, ZCCHC24, ZMAT3, ZNF263, ZNF304
